benzocaine-2167
Homo sapiens, Harmonizome dataset CMAP Signatures of Differentially Expressed Genes for Small Molecules

Set type: small molecule perturbation
Association: gene-small molecule associations by differential expression of gene following small molecule perturbation
Measurement: gene expression by microarray

Increased expression (99):
ACTA2, ADGRB1, ADGRL1, AGFG1, ALDH6A1, ALDH7A1, AMELX, ANKRD6, APOH, ARNT, ATG10, BNC1, BTN3A1, BUB1, C3orf18, CAMK4, CD177, CD59, CDH6, CEP170B, CMAHP, COBLL1, CPTP, CREM, DCAF1,
DNAJC1, ENPP1, EXO5, EXOSC2, FGF22, FUBP1, GALNT10, GJA4, GLE1, GPR19, GPR35, GSDME, HEXIM1, HIC2, HYAL1, IDS, IQCK, ISG20, KCNJ5, KDM8, KIF3A, L3MBTL1, LGR5, LILRB2, LOC100286895,
LRRC23, MAOA, MAP4, MTA2, MTCP1, MUC8, N4BP2L2-IT2, NDUFA2, NEK11, NEK9, NNAT, NR4A2, PDE4DIP, PDK4, PDLIM7, PGAM2, PHC1, PML, POLR2L, POU2F2, PTBP3, PTPRN2, PYCR3, PYGB, RFPL3,
RIPOR1, SAMD4A, SLC19A1, SNRNP200, SOX4, SP140, SS18, TACR1, TCAF1, TCP11L1, TFAP4, THTPA, TMC7, TMEM43, TNFSF14, TNK1, TUBB2A, WIF1, ZC3H7B, ZFPL1, ZNF134, ZNF177, ZNF768, ZNF862

Decreased expression (99):
- A1CF (APOBEC1 complementation factor)
- ABITRAM (actin binding transcription modulator)
- ADTRP (androgen dependent TFPI regulating protein)
- AOAH (acyloxyacyl hydrolase)
- APOBEC3C (apolipoprotein B mRNA editing enzyme catalytic subunit 3C)
- ATAT1 (alpha tubulin acetyltransferase 1)
- BMERB1 (bMERB domain containing 1)
- BNC2 (basonuclin zinc finger protein 2)
- CBY1 (chibby 1, beta catenin antagonist)
- CCDC85C (coiled-coil domain containing 85C)
- CD34 (CD34 molecule)
- CDH10 (cadherin 10)
- CDK3 (cyclin dependent kinase 3)
- CLEC4E (C-type lectin domain family 4 member E)
- CYP2W1 (cytochrome P450 family 2 subfamily W member 1)
- DDX6 (DEAD-box helicase 6)
- DNAI4 (dynein axonemal intermediate chain 4)
- DNMT3B (DNA methyltransferase 3 beta)
- DOC2A (double C2 domain alpha)
- EFNA3 (ephrin A3)
- ELP6 (elongator acetyltransferase complex subunit 6)
- FAM50B (family with sequence similarity 50 member B)
- FAM53B (family with sequence similarity 53 member B)
- FAM86C1P (family with sequence similarity 86 member C1, pseudogene)
- FMOD (fibromodulin)
- FRMD1 (FERM domain containing 1)
- GABRR2 (gamma-aminobutyric acid type A receptor subunit rho2)
- GALK1 (galactokinase 1)
- GDAP1 (ganglioside induced differentiation associated protein 1)
- GJA1 (gap junction protein alpha 1)
- GNL3LP1 (G protein nucleolar 3 like pseudogene 1)
- GRIP2 (glutamate receptor interacting protein 2)
- GSTA3 (glutathione S-transferase alpha 3)
- GSTM2 (glutathione S-transferase mu 2)
- GSTT1 (glutathione S-transferase theta 1)
- H2AC17 (H2A clustered histone 17)
- HOXC8 (homeobox C8)
- IFIT3 (interferon induced protein with tetratricopeptide repeats 3)
- INA (internexin neuronal intermediate filament protein alpha)
- INO80D (INO80 complex subunit D)
- KLHL21 (kelch like family member 21)
- KLHL3 (kelch like family member 3)
- KLK5 (kallikrein related peptidase 5)
- LOC729164
- LTBP2 (latent transforming growth factor beta binding protein 2)
- MCOLN1 (mucolipin TRP cation channel 1)
- MINDY1 (MINDY lysine 48 deubiquitinase 1)
- MTMR12 (myotubularin related protein 12)
- MX1 (MX dynamin like GTPase 1)
- NOL6 (nucleolar protein 6)
- NTSR1 (neurotensin receptor 1)
- OR12D2 (olfactory receptor family 12 subfamily D member 2)
- OR7E156P (olfactory receptor family 7 subfamily E member 156 pseudogene)
- OVGP1 (oviductal glycoprotein 1)
- PARG (poly(ADP-ribose) glycohydrolase)
- PIK3R2 (phosphoinositide-3-kinase regulatory subunit 2)
- PITPNM1 (phosphatidylinositol transfer protein membrane associated 1)
- PKIG (cAMP-dependent protein kinase inhibitor gamma)
- PPDPF (pancreatic progenitor cell differentiation and proliferation factor)
- PREX2 (phosphatidylinositol-3,4,5-trisphosphate dependent Rac exchange factor 2)
- PTGES2 (prostaglandin E synthase 2)
- PTTG3P (pituitary tumor-transforming 3, pseudogene)
- RAB11FIP5 (RAB11 family interacting protein 5)
- RAB13 (RAB13, member RAS oncogene family)
- RAC3 (Rac family small GTPase 3)
- RASAL1 (RAS protein activator like 1)
- RIPK1 (receptor interacting serine/threonine kinase 1)
- RNF2 (ring finger protein 2)
- SALL2 (spalt like transcription factor 2)
- SCD5 (stearoyl-CoA desaturase 5)
- SCGB2A2 (secretoglobin family 2A member 2)
- SCUBE3 (signal peptide, CUB domain and EGF like domain containing 3)
- SERINC5 (serine incorporator 5)
- SIGLEC15 (sialic acid binding Ig like lectin 15)
- SLC12A8 (solute carrier family 12 member 8)
- SLC12A9 (solute carrier family 12 member 9)
- SOCS7 (suppressor of cytokine signaling 7)
- SP4 (Sp4 transcription factor)
- SPAG4 (sperm associated antigen 4)
- SULT1B1 (sulfotransferase family 1B member 1)
- SYCP2 (synaptonemal complex protein 2)
- TCN1 (transcobalamin 1)
- TEC (tec protein tyrosine kinase)
- TEDC2 (tubulin epsilon and delta complex 2)
- TGFBR1 (transforming growth factor beta receptor 1)
- THBS3 (thrombospondin 3)
- TMEM187 (transmembrane protein 187)
- TRAIP (TRAF interacting protein)
- TSC22D4 (TSC22 domain family member 4)
- WASF3 (WASP family member 3)
- YPEL1 (yippee like 1)
- ZBTB39 (zinc finger and BTB domain containing 39)
- ZC3H3 (zinc finger CCCH-type containing 3)
- ZIM2 (zinc finger imprinted 2)
- ZNF185 (zinc finger protein 185 with LIM domain)
- ZNF219 (zinc finger protein 219)
- ZNF528 (zinc finger protein 528)
- ZNF695 (zinc finger protein 695)
- ZNF749 (zinc finger protein 749)
